Gene set: LJP007 A375 24H-SB-216763-10
Species: Homo sapiens
Database: Enrichr library LINCS L1000 Chem Pert
Set type: genes differentially expressed after treatment with a drug or compound
Resource: https://clue.io/

Up-regulated or higher (80):
ACBD3, ACOX2, AHNAK2, ARHGEF3, ARL4C, ASS1, BMP4, BPHL, CAPN6, CCL2, CCN3, CFB, CFLAR, CLU, CRABP1, CRABP2, CXCL14, CYB561, CYB5R1, DARS1, DDX21, DHCR24, DLK1, DNAJC12, EHD3,
EIF3M, EPHX1, FAH, FOXO1, GLA, HES1, KCNN4, KRT23, L1CAM, LAMP2, LARP1, LGALS3BP, LRIG1, MAPT, MINDY1, MKNK2, MLLT11, MOXD1, MPO, MTDH, MUC5B, MYBPC1, NEFL, NEFM, NR2F1,
NUPR1, PDZRN3, PEG3, POPDC3, PPIC, PTGDS, QPRT, RGCC, RHOV, RRP12, SEZ6L2, SLC1A4, SLC5A6, SLC7A1, SNAP25, SOX2, SOX4, SQSTM1, STAT1, STMN2, TFAP2A, TIPARP, TRIM2, VAT1, VSNL1,
WARS1, WIPI1, WT1, WWOX, ZDHHC11

Down-regulated or lower (102):
UBL3 GRIA2 ID3 ID4 TOP2A IGFBP5 APOLD1 LIG1 ALDH1A3 EPB41L2 PRSS23 H2BC8 STC2 EVI2A TCN1 ADM CAV1 NRGN IGFBP3 RTN1 NETO2 GPX3 EIF5A MT1E TEX10
ACKR3 GRAMD1C CTBP2 DSE PRKAG2 FIS1 GSTA1 UBE2S P3H2 KIF20A STMN1 MPPED2 FCGR3B PCCB SCARB2 CLEC4A CD200 JCHAIN SLC16A3 COBL IGF1R S100P ALCAM COL6A2 GRWD1
RAD21 RGS2 TBL1XR1 ANGPT1 SEPHS1 UGCG DLC1 SOX11 CDH1 TFPI2 ELK3 GLDC KLK10 CD9 RASA1 CD24 SMAD3 TMSB15A CAV2 MYOF FABP7 SRI MAFF NDC80 MOK
CRELD2 PLA2G2A VNN1 PLK2 HSPA1A COL11A1 HMGB2 CCN1 BNIP3L MYBL1 GLIPR1 FXYD3 THBS1 SNX10 C6orf62 ADGRG6 CCN2 ENO1 RACGAP1 UCHL1 PGAM1 ZNF22 CDC25A KLK11 CSGALNACT1
CNN3 USP1
